Organism: Homo sapiens
Source: Enrichr library LINCS L1000 Chem Pert
Set type: genes differentially expressed after treatment with a drug or compound
Resource: https://clue.io/

Up-regulated or higher (60):
APOLD1 EFNB2 PBLD SRGN PLBD1 IGFBP7 THBS1 EMP1 MAFF ENPP2 PDGFD FMO2 NET1 PECAM1 S100P SLC1A1 AGR2 TNFRSF21 YPEL5 LEPR ABCC3 MFAP5 VAV3 TXNIP NT5E
FABP4 TSPAN7 ANPEP DKK1 FEZ2 HLA-DPA1 CA2 DUSP4 DAB2 PTGS2 PRSS23 MGLL SRPX CRIM1 H2AC6 AQP1 HLA-DRA MEF2C KRT19 TFAP2A GABARAPL1 SPRED2 CXCL12 MAL ADH1B
RGS5 GPNMB GALC LAMA3 SORL1 SPRY1 AREG DSP BEX4 IRS2

Down-regulated or lower (32):
- DBF4 (DBF4-CDC7 kinase regulatory subunit)
- GCH1 (GTP cyclohydrolase 1)
- SCD (stearoyl-CoA desaturase)
- BNIP3 (BCL2 interacting protein 3)
- DHCR24 (24-dehydrocholesterol reductase)
- VLDLR (very low density lipoprotein receptor)
- BAG2 (BAG cochaperone 2)
- RARRES2 (retinoic acid receptor responder 2)
- ATP6V0E2 (ATPase H+ transporting V0 subunit e2)
- ACAT2 (acetyl-CoA acetyltransferase 2)
- CD44 (CD44 molecule (IN blood group))
- SERPINA1 (serpin family A member 1)
- G0S2 (G0/G1 switch 2)
- DHCR7 (7-dehydrocholesterol reductase)
- CDC6 (cell division cycle 6)
- MATN2 (matrilin 2)
- TMEM158 (transmembrane protein 158)
- CXCR4 (C-X-C motif chemokine receptor 4)
- EMP3 (epithelial membrane protein 3 (MAM blood group))
- CCL20 (C-C motif chemokine ligand 20)
- MAPKAPK3 (MAPK activated protein kinase 3)
- RBP1 (retinol binding protein 1)
- SORD (sorbitol dehydrogenase)
- MYBL2 (MYB proto-oncogene like 2)
- FADS1 (fatty acid desaturase 1)
- ARG2 (arginase 2)
- GAL (galanin and GMAP prepropeptide)
- PLOD2 (procollagen-lysine,2-oxoglutarate 5-dioxygenase 2)
- DDIT4 (DNA damage inducible transcript 4)
- NSG1 (neuronal vesicle trafficking associated 1)
- ALDOC (aldolase, fructose-bisphosphate C)
- CXCL8 (C-X-C motif chemokine ligand 8)

Gene list: LJP006 PC3 24H-sirolimus-10
